# BC-56-BB82_1uM

Organism: Homo sapiens
Source: Harmonizome dataset NIBR DRUG-seq U2OS MoA Box Gene Expression Profiles
Set type: drug perturbation
Association: gene-drug perturbation associations by differential expression of gene following drug perturbation
Measurement: gene expression by RNA-seq

Dose=1uM, N-(5-(1-(2,6-dichlorophenyl)-3-(difluoromethyl)-1H-pyrazol-5-yl)thiazol-2-yl)isobutyramide, LIM kinase-1 inhibitor;LIM kinase-2 inhibitor targeting LIMK1, LIMK2 (Novartis, 56965901)

Increased expression (50):
CDPF1, RPL35, RHOG, HDAC5, KRT18, KRT17, COX6B1, RHOC, GDF15, MYL2, HSPB1, RPS19, PHLDA3, ITGB5, C19orf33, CCL4L2, IFITM3, SELENOM, RPS9, CRYAB, GUK1, MT2A, RPS15, CHPF, RPL23,
HRNR, ATP6V0B, TNFRSF14, TNFRSF12A, MAP2K3, TUBA4A, MRPL13, LSM7, NNMT, DNAJC8, SHC1, BAX, LY6E, ABHD4, FAM151B, PHPT1, IGFBP7, EPS8L2, RPL18A, AEN, BCL2L1, TNNI3, ELOB, SERPINE1, HMGA1

Decreased expression (26):
MN1, TPM1, NUDT9, RHNO1, GLS2, SLAIN2, TOP2A, MCM3, CPOX, ATPSCKMT, PFDN1, HJURP, UTP6, AKIRIN1, MTHFD2, RILPL2, IPO11, CDC50A, MCM7, CLDND1, NIPSNAP2, DDHD1, KIF20B, HSP90AA1, HADH,
DDX28

Link: https://pubchem.ncbi.nlm.nih.gov/compound/56965901
